Organism: Homo sapiens
Source: CM4AI KOLF21J CRISPRi Gene Perturbation Atlas, Harmonizome

Up-regulated genes (262):
LRG1, ZNF655, GBA3, ZBTB16, BHMT, C16orf78, HCN2, NCOA7, APOBEC2, ICA1L, LY6L, GATA6, PPEF2, PPP2R2D, PKHD1L1, TNR, TMOD4, ASIC4, DGKA, FAM177B, ADGRL2, UGT2B4, CDCP2, GCOM1, CALCA,
CNR1, CARD6, AHSG, CDC73, CD244, PHETA1, MSC, FCER1G, NYAP2, CD300A, EPS15, C8orf48, RERG, GOLGA8K, PABPC4L, KRT86, PKLR, SLC36A1, CETP, MUC20, CXCR6, APOL6, ZNF843, CTHRC1, TPSB2,
GABRG1, TGM1, IL18, GPR183, KLHL10, DMRTC1, AADAT, SPINT3, NPIPA8, SFN, ADAMTSL2, CAMSAP2, B4GALNT1, HLA-G, BBS9, PRSS22, UBA7, NEUROD2, TCP11L2, LY9, SLC6A18, WDR13, MEF2B, SHKBP1, ZFP30,
MYO1G, SEMA3G, TMEM243, ACSL5, CSE1L, ANKRD36B, SPATA9, YPEL3, TXNL4A, ARR3, KCNJ13, FUT3, PGA5, CRY1, PHOX2B, METTL25B, OTOA, UTS2B, SP5, SLC4A10, MPP4, CCDC90B, ASB14, ADGRE5, SLC7A6,
KMT2C, PRSS53, ASPG, TMT1B, RAX, SIK2, TMEM132E, KLF1, SPX, BMX, FRS3, HDHD5, GRIN2C, C4orf50, MAJIN, SLC23A3, ENPP4, NUTM2F, GHRH, APOBEC3H, PNLIPRP1, ABCA9, PRELP, CLEC14A, ZSCAN4,
MFSD6L, TSACC, RASD2, GP1BA, CCDC178, ADIRF, CIDEB, CERS3, GSTM5, ZNF227, ZFP3, OR52P1, NT5C1B, CNTN3, MKI67, ARHGAP20, CA4, BCKDK, NOX1, TSNAXIP1, WNT8B, NHERF4, REC114, WDR87, ARCN1,
SHD, PNMA8C, IL15RA, BAIAP2L2, EFCC1, MUSK, AKNAD1, PITX3, PLXDC1, PROKR1, RGS9BP, SFRP5, CHIT1, HCRT, WNT7B, SCPPPQ1, KIAA1210, PLVAP, CLEC4D, CPHXL2, SLC16A8, SLC28A1, GLIPR1L2, ZSCAN32, OR5V1,
EIF4A2, TAS2R31, DPH1, GPR149, TLE4, ABI3, BLOC1S3, MYH6, ANKRD2, LCN15, CNTF, ATN1, CLSTN2, GRK1, OVCH1, SOST, PRAG1, ZC3H6, RNF222, ABHD1, PLA2G15, DUOX2, HSD11B1, ABI3BP, FAM50A,
TAF9B, FYB1, IQCF2, CNGB3, TUBB8, GIPC3, RXRG, SPANXC, CACFD1, FOXP3, CD58, NCR3LG1, C2CD2L, TAF1L, FKBP6, HEATR9, CNTNAP3C, TMPRSS11F, TLR8, DR1, AK5, GAPDHS, TTC9C, ABCB7, TPPP,
GPRIN1, SP100, SFXN4, CDYL, RAMP3, TICAM1, PRAP1, MOGS, PARP3, CBLIF, ANKRD52, GBP3, GPR101, SRGAP2C, OTOP2, ADGRG3, CD180, ENDOD1, FUCA1, RASA3, ELOA2, TRIM7, RGL4, LRRC31, SLCO2B1,
NACA2, LGALS2, POLB, LTC4S, MTMR11, C9orf43, SAMD1, MED17, ICE2, COL20A1, IGFBP7, GLB1L

Silenced gene: PPP2R2A
